# MIR221 OE human GSE45627 sample 2468

Organism: Homo sapiens
Source: Enrichr library Gene Perturbations from GEO
Set type: genes differentially expressed after knockdown, knockout, mutation or overexpression of the named gene
Resource: http://www.ncbi.nlm.nih.gov/geo/

Up-regulated or higher (374):
AADAC, ACE2, ADAM19, ADAR, ADPRM, AIM2, ALDH8A1, ANKRD49, ANXA10, APOL2, APOL3, APOL6, APRG1, ARL14, ARL5B, ASAH2B, ATXN7L3B, B2M, B3GALT5, BATF2, BCL7A, BLZF1, BPIFB2, BST2, BTC,
BTN3A1, BTN3A2, BTN3A3, C17orf67, C3AR1, C3orf52, CARD16, CARINH, CASC22, CASP1, CASP4, CASP7, CBLIF, CBLL2, CCL7, CCNA1, CCRL2, CCSER1, CD274, CD55, CD68, CEBPB, CEBPG, CECR7, CES5A,
CFH, CFHR1, CFHR2, CHAC1, CHIAP2, CHSY3, CIMIP2B, CKM, CLTRN, CMPK2, COL26A1, COXFA4L3, CSNK1G2-AS1, CUX2, CXCL10, CXCL11, CXCL16, CXCL8, DDIT3, DDO, DDX60, DDX60L, DHRS2, DKFZP434J0226, DLGAP2,
DNAI2, DNM1P46, DSP, DTX3L, DUSP18, EIF2AK2, ELF1, EMBP1, ENDOD1, EPSTI1, ERAP1, ERAP2, ERMN, ERV3-2, ESCO1, ESPNP, FAM167A-AS1, FAM221A, FBXO6, FFAR2, FGF13, FGF7, FLRT3, FLT3LG, FMO9P,
GAL3ST4, GBP1, GBP2, GBP3, GBP4, GBP5, GGTA1P, GIMAP2, GK, GMPR, GPATCH11, GPHA2, GPT2, HDX, HELZ2, HERC5, HERC6, HES4, HEY1, HLA-B, HLA-C, HLA-E, HLA-F, HLA-G, HLA-J,
HOXA1, HOXC12, HSH2D, IDO1, IFI16, IFI27, IFI35, IFI44, IFI44L, IFI6, IFIH1, IFIT1, IFIT2, IFIT3, IFIT5, IFITM1, IFITM2, IFITM3, IFNB1, IFNL2, IGFBP3, IL15, IL15RA, IL17F, IL22RA1,
IL6, IL7, INHBA, INSL5, IQCF5, IRF1, IRF2, IRF7, IRF9, ISG15, ISG20, ISL2, KBTBD8, KCTD16, KDM7A, KLF4, KLHL32, KRT35, KRT82, LAMP3, LAP3, LGALS3BP, LGALS7B, LINC00242, LINC00326,
LINC00458, LINC00560, LINC01204, LINC01213, LINC01354, LINC01360, LOC100293553, LOC100505498, LOC100505880, LOC100505976, LOC100506216, LOC100506274, LOC100506831, LOC100507073, LOC100507110, LOC100509639, LOC101926892, LOC101926928, LOC101927027, LOC101927636, LOC101928009, LOC101928449, LOC101928943, LOC157503, LOC254028,
LOC401317, LOC440982, LOC645188, LYPD4, MAGI2-AS2, MAN1A1, MAP2, MAP7, MASTL, MBL1P, MBL2, METRNL, MFAP4, MIR155HG, MLKL, MMP13, MOV10, MTMR11, MVB12A, MVP, MX1, MX2, MYD88, N4BP1, N4BP3,
NCOA7, NFIL3, NKD2, NLRP4, NMI, NPY4R, NT5C3A, NTF4, NUTM2B, OAS1, OAS2, OAS3, OASL, OGFR, OLIG3, OPTN, OR51I2, OR52K3P, OTP, PARP10, PARP12, PARP14, PARP9, PCDHAC2, PCDHB8,
PCTP, PDE6A, PDZD2, PGBD4, PHF11, PI4K2B, PLA2G4A, PLAAT2, PLAAT4, PLCL1, PLD5, PLSCR1, PLSCR2, PMAIP1, PNPT1, PPIC, PPM1K, PRKD2, PRRG4, PSMB8, PSMB8-AS1, PSMB9, PSME1, PSME2, PTGS2,
RAB39B, RAPGEF4-AS1, RASGRP3, RBCK1, RBM43, REG1CP, REG3G, RESF1, RGS2, RGS4, RICTOR, RIGI, RNF19B, RP1, RRAS2, RSAD2, RSPH10B2, RTN4RL1, RTP4, S100P, SAMD9, SAMD9L, SAMHD1, SCAMP1-AS1, SCML2,
SECTM1, SEMA3A, SERPINB4, SERTAD3, SESN2, SGK1, SHFL, SHISA5, SHISA7, SHROOM4, SLC15A3, SLC17A2, SLC25A28, SLC7A11, SLC7A3, SLFN5, SP100, SP110, SP140L, SPRY3, STAT1, STAT2, STC2, STRADB, STX17,
TAP1, TBR1, TDRD7, TENT5A, TGM1, THEMIS2, TLR3, TMEM130, TMEM140, TMEM200A, TMEM62, TNFSF10, TRAJ17, TRANK1, TREH, TREX1, TRIB3, TRIM14, TRIM21, TRIM22, TRIM25, TRIM38, TRIM5, TRIM56, TRIM6-TRIM34,
TRIM69, TSPY4, TXNIP, TYMP, UBA7, UBE2L6, ULBP2, UMODL1-AS1, USP18, VSIG4, WASHC4, WDR64, WHAMM, XAF1, XRN1, YRDC, ZBTB42, ZC3HAV1, ZCCHC2, ZFYVE26, ZNF529-AS1, ZNF536, ZNF680, ZNFX1

Down-regulated or lower (226):
CERK, FADS1, LOC642533, EVI2B, SLC34A2, DPPA5, APOD, SDC2, ADCY8, CDH5, LOC100129089, PRPS1, HYOU1, ACAT2, LOC100505759, KCNIP1, DYSF, DUSP26, AMMECR1, ARHGAP33, LOC101927526, SEMA5A, MYO1A, LOC100507164, FAM170B,
SYNJ2BP, LOC100507277, DTD2, DYDC2, SGPL1, TIMD4, LTBP2, GAS2, ARHGDIB, HNRNPA0, BTBD3, XKR4, DNAJB6, GTF2E1, LGALS3, FTHL17, MLEC, INSIG1, CAP2, LOC100505649, PMEPA1, DDX43, DHCR24, LCP1, EVI2A,
ARL6IP5, NOLC1, CDX1, PRAC1, APBB1, SLC14A1, OTUD3, SLC18A1, TXNDC12, DSC3, MAP3K10, PRAF2, PHF2P1, TSPAN15, HCK, SCUBE1, BRI3BP, SPHAR, FGF8, OGDHL, C3orf85, LINC01600, ISCA1, TATDN2, LOC100507455,
CCBE1, OPN1MW, AGAP1, APOLD1, KDR, HNMT, GPAM, KRT20, MYO1C, METTL2B, SIL1, ATXN1L, SLC16A8, WSB2, HAND1, GLT8D2, LY6G5B, SNORA71B, FRRS1, MYBPC1, VAPB, RAB15, ZNF850, GPR101, GABBR2,
ZFPM2, FOXB1, SCD, PID1, RNF125, GNAI2, LOC101928386, HNRNPA3P1, CACNA2D2, OSTM1, SYBU, LOC441052, CAPN7, KDSR, LOC100506162, PSRC1, EFNA1, ZMAT3, NABP2, H1-10-AS1, NDFIP1, C18orf32, ACO1, DDR1, IGHV1-69,
GNB3, HTR6, LBR, DENND2B, WNT8B, LOC100506445, PLA2G12A, IGFBP5, MAGEA12, AXL, BEAN1, CAV2, LOC101927124, ZNF652, VENTX, GPR137C, LORICRIN, OR10A5, MBD3L2, ECRG4, IGSF22, SYTL1, ANXA6, LOC101928565, OIP5-AS1,
TXNDC16, ADIPOR1, LINC01551, NRK, PRUNE1, LYPLA1, GUSBP15, PAXIP1, FITM2, BNIP3L, UBAP2, AOX2P, LOC339862, SHLD2, SLITRK5, WASF2, LOC100132735, LOC731852, CRTAM, DANCR, ACADM, MGC27382, COL21A1, IL7R, KRTAP2-4,
SORCS2, BCHE, SERPINB5, DPY19L3, CARS2, SSR3, ITGA3, ZNF704, GNL3L, TMEM245, ODF1, TBL1XR1, TSPAN13, RGN, FABP4, SLC26A2, COPG2IT1, TMCO1, RFLNB, MAP3K14, LINC00587, SEC62, MPZL1, TEX36, TMEM64,
C10orf71, LOC100289086, LOC101928443, B4GALNT1, COL6A3, ZNF275, RBM24, TMEM170B, C1orf198, MT-ATP6, ARHGEF7-IT1, RAD51, ZMYND12, ARHGEF17, NAP1L2, SUN2, SLC35B4, LOC100505983, PKIA, MRPS7, ATP13A2, TIPARP-AS1, CCN1, EIF2S3, LINC03124,
GNG13

Study: GSE45627
